CPNE9
Homo sapiens, CM4AI KOLF21J CRISPRi Gene Perturbation Atlas, Harmonizome

Up-regulated genes (227):
A1CF A3GALT2 ABCA4 ADAM18 AFG3L2 AGBL4 AK8 ALDOB ALOXE3 AMDHD1 ANKRD33 ANKRD34A ANKS4B APOA5 APOBEC1 APOL1 AQP6 ARFGEF1 ARHGAP36 ARHGDIB ARHGEF15 ARMH2 ATOH1 ATOH7 AZGP1
BAHCC1 BARHL1 BTC C10orf95 C1orf105 C1orf162 C1QL2 C1QTNF9B C20orf204 C2orf78 CACNA1C CACNB2 CACNG1 CALHM3 CALML4 CCDC43 CCN6 CCNA1 CCNI2 CD177 CD22 CD96 CDHR5 CFAP119 CFAP52
CFB CHRM1 CIMAP1B CIMIP4 CLASRP CLDN14 CLRN2 CNTN6 COBLL1 COL24A1 CPA2 CPHXL2 CST5 CTXND1 CXCR2 CYP21A2 CYP2D6 CYP2S1 CYP3A43 DBX2 DEPP1 DGCR6 DLG4 DNAJC22 DND1
DQX1 DTX4 DUSP23 ELOA2 ESAM F2 FAM110C FBXO22 FGF18 FIBIN FIRRM FOLH1 FOXC2 FPR1 FRMD7 FRMPD2 GAD2 GAGE12F GAL3ST2 GALNTL5 GALR3 GJD2 GLOD5 GLT6D1 GLUD2
GMFG GNG8 GNGT2 GOLGA6C GPR21 H2BC7 H4C12 HACD3 HHEX HJV HLA-DPA1 IFIT3 IFITM10 IGFL3 IL1R1 ILKAP INPP5D ITIH3 JAK3 KBTBD3 KCNJ6 KCNJ8 KCNS2 KLF2 KLHDC8A
KLK3 KLKB1 LDHA LTB4R2 MAD1L1 MAEL MCTS1 MDGA1 MEIS1 MORC1 MSN MTFR2 MYH6 MYLK NAXE NDRG1 NIM1K NPAS4 NPIPB9 NUTM2A NUTM2B OLIG2 OR10A2 OR11A1 OR14A2
OTP PCDHGC4 PDK4 PIK3C2G PLXNC1 PNPLA1 POLA1 POM121L2 POTEF POU4F1 PPP1R3A PRKAG2 PRKAG3 PRKRA PRMT3 PRX PSD2 PSORS1C1 PTGER1 PTGS2 PTPN22 RASAL1 RBP4 RFPL2 RNF17
SCN3A SDHAF2 SERPINA5 SGTB SH2D4B SHD SLAMF6 SLC10A5 SLC22A25 SLC31A2 SLC37A2 SLC6A18 SLC6A3 SNX8 STARD6 TACR2 TAFA3 TAS2R31 TAS2R41 TBC1D28 TBC1D3I TBX3 TEX12 TEX38 TLN1
TMC2 TMEM119 TMEM156 TMEM31 TMEM88 TMIGD2 TMPO TNIP3 TPPP TRPC7 TSPAN1 ULBP1 UPB1 UPK3B UTF1 WDR17 WDR4 YWHAZ ZBTB26 ZBTB41 ZCCHC12 ZNF324B ZNF345 ZNF45 ZNF662
ZNF789 ZNF92
